Set: Temperature Adaptation Bat Metabolism GSE96680 2
Species: Mus musculus
Database: Enrichr library RNAseq Automatic GEO Signatures Mouse
Study: GSE96680
Set type: genes differentially expressed between conditions of a GEO RNA-seq study

Up-regulated or higher (250):
Ctso, Fam193b, Mzt2, Ivns1abp, Gfod2, Rhobtb3, Mdm4, Six5, Amy1, Abi3bp, Ca14, Art3, Ncapd3, Gm17040, Sfswap, Gab1, Gtf2h5, Tcta, Gpm6b, Col23a1, Dpyd, Rogdi, Abca8a, Srsf11, Dgcr6,
Cxcl14, Mms19, Fbxo36, Esr1, Slx1b, Vtn, Dgkd, Selenbp1, Phip, Zkscan8, Clec3b, Plxdc2, Oxld1, Hcar1, Acad10, Gstt1, Lctl, Blvrb, Podn, 2610005L07Rik, Gcdh, Gcsh, Eif4ebp1, Ogt, Marveld1,
Pabpc1, Ppm1m, Med12l, Mdp1, Shmt1, Cfd, Slc1a5, Lum, Fcor, A930004D18Rik, Smim7, Strip2, Fst, Agmo, Cdk5, Sytl1, Sctr, Osgin2, Tmem25, Bcl7a, Pcdhga8, Rad9b, Snhg11, Pxmp2, Swi5,
Fmo1, Vat1l, Dgat2, Gas2, Gpx3, P3h4, Grik5, Stxbp6, Eif3f, Acsm3, Tcim, Smoc2, Srrm1, Klhl2, Tmem205, Fam13a, Dmac2l, Ripor3, Ca1, Akip1, Gpt, Cecr2, Bcl2l12, Zfp862-ps, Adhfe1,
Chp2, St3gal6, Vegfb, Gm18782, Galnt16, Il2ra, Ppp1r9a, Entpd6, Adra1d, Mcam, Colec12, Slc28a2, Tmt1a, Emc1, Trappc6a, Hsd17b10, Tial1, Tmem134, Mpst, Pstk, Plaat3, Tmtc4, Ecm2, Aqp1, Polr2i,
Dnajc4, Hint3, Cdh19, Acaa2, Apoe, Hdac3, Immp2l, Zmym3, Hspa12a, Gngt2, Cavin1, Gstm2, Gng7, Mr1, Rpl41, Lgals12, Agbl3, Klhl17, Gm5798, Or51e1, Siva1, Ier3ip1, Lmo1, Eci3, Cenpv,
Sspn, Hnmt, Crispld2, Ampd2, Use1, Stk39, Pon1, Pithd1, Hdgfl2, Pecr, Ankef1, Gstk1, Rps19, Emc9, Cyp4f13, Carf, Aarsd1, Aamdc, Fahd2a, Plgrkt, Tafa5, Egflam, Ppp1r1a, C1qtnf4, Izumo4,
Isoc2a, Cspg5, Abcb6, Nudt16l1, Psme1, Fzd4, Slc44a3, Slc25a23, Adipoq, Eepd1, Zfpl1, Ifi27l2a, Csad, Hebp1, Nupr1, Hes1, Tspo, Gfra4, Sh2d4a, Mgst3, Etfb, Ca3, Araf, Serpine2, Chd4,
Acaa1a, Pnisr, Itpka, Msh2, B3galt2, Rdm1, Hmgn1, Lilra5, Angpt1, Adh1, Sh3glb2, A830018L16Rik, Bcat2, Aoc3, Ldaf1, Acsm5, Gstz1, Coa8, Enpp2, Stac, Tmem109, Adam22, Polr3gl, Echdc3, Wbp1,
Phldb1, Col20a1, Cox14, Coq8a, Ndc1, Cd302, Rccd1, Dcn, Gsn, Pygb, Macrod1, Mmp2, Nrbp2, Aldh6a1, Dtx2, Ogn, Cdh23, Gm14391, Inmt, BC026585, Gm2026, Zfand1, Gypc, Slc16a7, Nol3

Down-regulated or lower (250):
Slc3a2, Inpp5a, Snap47, Rmdn3, Gk, Got1, Pimreg, Dnaja3, Pgam1, Fbp2, Tecpr1, Cux1, Tuba1c, Ndrg3, Mthfd2, Calm1, Aldoa, Mmp12, Irak3, Cln8, Acsf2, 2010003K11Rik, Ccdc122, Rgs4, Hadha,
Otop1, Deptor, Fhl1, Gchfr, Dhrs9, Adamtsl5, Bkgd, Ryr2, Gpi1, Mob1b, Adcy10, Cln5, Papln, Shtn1, Tulp4, Cpne5, Dtnbp1, Smyd4, Itgax, Slc60a2-ps2, Lrrfip2, Ralgapb, Lrrc8b, Esrrb, Kcmf1,
Psmc4, Atp2a2, Lonp1, Lrrc27, Diaph1, G3bp2, Gclm, Tubb4b, Fah, Wars1, Cars2, Pafah2, Otud6b, Uap1l1, Mapre3, Srxn1, Plekhm3, Myo5a, Ddhd2, Col27a1, Scarb2, Gns, Arhgap35, Hsd17b7, Traf3,
Ankrd37, Dhcr24, Gpnmb, Atp6v1e1, Clec4d, Ppp4r2, Ccl3, Acvrl1, Impa2, Hacd2, Rgs1, Pak1ip1, Adissp, Tgoln1, Atp4b, Cd200r1, G6pdx, Fbxl2, Elovl3, Atp1a1, Atp6v1c1, Ckb, Ilrun, Rexo2, Lman2,
Parvb, Vwa8, Usp8, Slc43a2, Ankrd13a, Adcy3, Odc1, Arhgef10, Pfkp, Xylt1, Rragc, Slc35g1, Lgals9, Stimate, GM14548, Lrfn3, Dusp3, Eng, Akr1b8, Slc25a39, Sorl1, Mtarc1, Atg4d, Pla2g7, Slc41a2,
Ctnna1, As3mt, Cacul1, Piezo1, Hk1, Pcsk6, Snx27, Tbc1d20, Nipsnap1, Trpm4, Arhgef12, Tex2, Atp6v0d2, Trp53inp2, C1rl, Pigq, Lipa, Slc25a34, Dpp7, Pcca, Prkaa1, Mlycd, Depp1, Adam12, F7,
Hmox1, Rom1, Canx, Egln3, Lpin2, Sh3bgrl2, Pkm, Mical2, Tesc, Tm6sf1, Phospho1, Zfp91, Dlg1, Cnnm2, Gys2, Trak2, Dynll2, Tmem273, Tmed5, Cela1, Dysf, Osbpl9, Upp1, Nsun3, Pfkl,
Chd3, Afg1l, Ak4, Acsl5, Hsd17b12, Pde7b, Ero1a, 5031439G07Rik, Fam131c, Cables1, Letm1, Thoc6, Egln1, Sfxn5, Cep55, Tmx4, Alpl, Txnrd2, Mtor, Mef2d, Mroh1, Cpm, Ugp2, Sgpl1, Tpp1,
Atp6v1a, Slc25a17, Bsg, Cbfa2t3, Plin2, Prex1, Pbk, Kmt5a, Tatdn2, Acot12, GM20388, Itprid2, Lrrc20, Gpam, Ccnd1, Glyr1, Pgap6, Atxn1l, Unc119b, H13, Hcn2, Zfp106, Hmgcr, Gcnt2, Cxcl12,
Ccdc91, Ctsz, Loxl1, Npnt, Spop, Ptpn11, P2rx6, Spmip11, St3gal5, Ric3, Ephx1, Fez2, Capza2, Mast2, Adgrl4, B4galt5, Gm3336, Tsc22d1, Bmi1, Helz2, Cend1, Usp12, Gfm1, Lgals3, Atp6v0a2
